Organism: Homo sapiens
Source: Enrichr library LINCS L1000 Chem Pert
Set type: genes differentially expressed after treatment with a drug or compound
Resource: https://clue.io/

Up-regulated or higher (64):
- ABAT (4-aminobutyrate aminotransferase)
- ADIRF (adipogenesis regulatory factor)
- AKR1C1 (aldo-keto reductase family 1 member C1)
- AKR1C2 (aldo-keto reductase family 1 member C2)
- AKR1C3 (aldo-keto reductase family 1 member C3)
- ASS1 (argininosuccinate synthase 1)
- BAG2 (BAG cochaperone 2)
- BAG3 (BAG cochaperone 3)
- C1orf115 (chromosome 1 open reading frame 115)
- CA12 (carbonic anhydrase 12)
- CAV1 (caveolin 1)
- CES1 (carboxylesterase 1)
- CGA (glycoprotein hormones, alpha polypeptide)
- CHRDL1 (chordin like 1)
- CLEC3B (C-type lectin domain family 3 member B)
- COL2A1 (collagen type II alpha 1 chain)
- CRABP1 (cellular retinoic acid binding protein 1)
- CRYAB (crystallin alpha B)
- CTSC (cathepsin C)
- DHDDS (dehydrodolichyl diphosphate synthase subunit)
- ENPP1 (ectonucleotide pyrophosphatase/phosphodiesterase 1)
- FABP4 (fatty acid binding protein 4)
- FAM117A (family with sequence similarity 117 member A)
- FN1 (fibronectin 1)
- FTH1 (ferritin heavy chain 1)
- FXR1 (FMR1 autosomal homolog 1)
- GADD45B (growth arrest and DNA damage inducible beta)
- GATA3 (GATA binding protein 3)
- GPC4 (glypican 4)
- GPX3 (glutathione peroxidase 3)
- GRB14 (growth factor receptor bound protein 14)
- H2AC6 (H2A clustered histone 6)
- HACD3 (3-hydroxyacyl-CoA dehydratase 3)
- HMOX1 (heme oxygenase 1)
- HSPH1 (heat shock protein family H (Hsp110) member 1)
- KIAA0753 (KIAA0753)
- KLHL24 (kelch like family member 24)
- KRT5 (keratin 5)
- LPL (lipoprotein lipase)
- MAL (mal, T cell differentiation protein (MAL blood group))
- MAOA (monoamine oxidase A)
- MAOB (monoamine oxidase B)
- MZB1 (marginal zone B and B1 cell specific protein)
- NEBL (nebulette)
- NPR3 (natriuretic peptide receptor 3)
- NQO1 (NAD(P)H quinone dehydrogenase 1)
- NUDT9 (nudix hydrolase 9)
- PDCD4 (programmed cell death 4)
- PIK3R3 (phosphoinositide-3-kinase regulatory subunit 3)
- PRELP (proline and arginine rich end leucine rich repeat protein)
- RBP4 (retinol binding protein 4)
- RBPJ (recombination signal binding protein for immunoglobulin kappa J region)
- RBPMS (RNA binding protein, mRNA processing factor)
- RGS2 (regulator of G protein signaling 2)
- SAT1 (spermidine/spermine N1-acetyltransferase 1)
- SCUBE2 (signal peptide, CUB domain and EGF like domain containing 2)
- SLC11A2 (solute carrier family 11 member 2)
- SPR (sepiapterin reductase)
- ST6GAL1 (ST6 beta-galactoside alpha-2,6-sialyltransferase 1)
- TCF7L2 (transcription factor 7 like 2)
- THBS4 (thrombospondin 4)
- TRIM33 (tripartite motif containing 33)
- UGDH (UDP-glucose 6-dehydrogenase)
- XIST (X inactive specific transcript)

Down-regulated or lower (75):
- MCM3 (minichromosome maintenance complex component 3)
- POLE2 (DNA polymerase epsilon 2, accessory subunit)
- LIF (LIF interleukin 6 family cytokine)
- MAP3K5 (mitogen-activated protein kinase kinase kinase 5)
- BHLHE40 (basic helix-loop-helix family member e40)
- RHOBTB3 (Rho related BTB domain containing 3)
- EFHD2 (EF-hand domain family member D2)
- DTL (denticleless E3 ubiquitin protein ligase adapter)
- STK17A (serine/threonine kinase 17a)
- TPI1 (triosephosphate isomerase 1)
- CCL2 (C-C motif chemokine ligand 2)
- ENC1 (ectodermal-neural cortex 1)
- USP1 (ubiquitin specific peptidase 1)
- ARL4C (ARF like GTPase 4C)
- RAB31 (RAB31, member RAS oncogene family)
- DHFR (dihydrofolate reductase)
- DDX3Y (DEAD-box helicase 3 Y-linked)
- IER3 (immediate early response 3)
- TNFSF10 (TNF superfamily member 10)
- JUN (Jun proto-oncogene, AP-1 transcription factor subunit)
- MYC (MYC proto-oncogene, bHLH transcription factor)
- FOSL1 (FOS like 1, AP-1 transcription factor subunit)
- TNFRSF10B (TNF receptor superfamily member 10b)
- REG1A (regenerating family member 1 alpha)
- TLR4 (toll like receptor 4)
- MCM6 (minichromosome maintenance complex component 6)
- ZEB2 (zinc finger E-box binding homeobox 2)
- HNMT (histamine N-methyltransferase)
- SLC20A1 (solute carrier family 20 member 1)
- TSPAN8 (tetraspanin 8)
- GBP1 (guanylate binding protein 1)
- MUC1 (mucin 1, cell surface associated)
- CEACAM5 (CEA cell adhesion molecule 5)
- ZWINT (ZW10 interacting kinetochore protein)
- RGS4 (regulator of G protein signaling 4)
- DUSP6 (dual specificity phosphatase 6)
- PNMA2 (PNMA family member 2)
- CENPU (centromere protein U)
- GINS2 (GINS complex subunit 2)
- ZFPM2 (zinc finger protein, FOG family member 2)
- DEK (DEK proto-oncogene)
- TRIB2 (tribbles pseudokinase 2)
- EPHB2 (EPH receptor B2)
- DUSP4 (dual specificity phosphatase 4)
- TCFL5 (transcription factor like 5)
- COL3A1 (collagen type III alpha 1 chain)
- OLFM4 (olfactomedin 4)
- ENO2 (enolase 2)
- WSB2 (WD repeat and SOCS box containing 2)
- TCN1 (transcobalamin 1)
- PLAU (plasminogen activator, urokinase)
- CDC45 (cell division cycle 45)
- SOX9 (SRY-box transcription factor 9)
- SPRY2 (sprouty RTK signaling antagonist 2)
- YWHAH (tyrosine 3-monooxygenase/tryptophan 5-monooxygenase activation protein eta)
- CDKN1A (cyclin dependent kinase inhibitor 1A)
- MCM5 (minichromosome maintenance complex component 5)
- MARCKS (myristoylated alanine rich protein kinase C substrate)
- PCNA (proliferating cell nuclear antigen)
- FEN1 (flap structure-specific endonuclease 1)
- TOP2A (DNA topoisomerase II alpha)
- CXCL14 (C-X-C motif chemokine ligand 14)
- SNAI2 (snail family transcriptional repressor 2)
- ACTN1 (actinin alpha 1)
- TYMS (thymidylate synthetase)
- SLC25A13 (solute carrier family 25 member 13)
- CDCA4 (cell division cycle associated 4)
- EDNRA (endothelin receptor type A)
- LTF (lactotransferrin)
- ALDH1A3 (aldehyde dehydrogenase 1 family member A3)
- PLAT (plasminogen activator, tissue type)
- RRM2 (ribonucleotide reductase regulatory subunit M2)
- GRIA2 (glutamate ionotropic receptor AMPA type subunit 2)
- IFI16 (interferon gamma inducible protein 16)
- ADCY1 (adenylate cyclase 1)

Gene list: LJP005 HCC515 24H-radicicol-1.11
